# Pentamidine (isethionate)_CFPAC-1

Organism: Homo sapiens
Source: Harmonizome dataset Tahoe Therapeutics Tahoe 100M Perturbation Atlas
Set type: drug perturbation
Association: gene-drug perturbation associations by differential expression of gene following drug perturbation
Measurement: gene expression by RNA-seq

Pentamidine (isethionate) perturbation in CFPAC-1 cell line (Tahoe Therapeutics)

Increased expression (100):
- B2M (beta-2-microglobulin)
- NDRG1 (N-myc downstream regulated 1)
- AKAP12 (A-kinase anchoring protein 12)
- ITGA2 (integrin subunit alpha 2)
- RBPJ (recombination signal binding protein for immunoglobulin kappa J region)
- MAP4K4 (mitogen-activated protein kinase kinase kinase kinase 4)
- HSP90AB1 (heat shock protein 90 alpha family class B member 1)
- HSP90AA1 (heat shock protein 90 alpha family class A member 1)
- IGFBP3 (insulin like growth factor binding protein 3)
- FAM13A (family with sequence similarity 13 member A)
- FNDC3B (fibronectin type III domain containing 3B)
- UBA6 (ubiquitin like modifier activating enzyme 6)
- TOP2A (DNA topoisomerase II alpha)
- APLP2 (amyloid beta precursor like protein 2)
- SPAG9 (sperm associated antigen 9)
- MEF2A (myocyte enhancer factor 2A)
- RCOR1 (REST corepressor 1)
- MT2A (metallothionein 2A)
- FOSL1 (FOS like 1, AP-1 transcription factor subunit)
- CCNY (cyclin Y)
- PCBP2 (poly(rC) binding protein 2)
- KTN1 (kinectin 1)
- PTPN12 (protein tyrosine phosphatase non-receptor type 12)
- ADAM9 (ADAM metallopeptidase domain 9)
- PABPC1 (poly(A) binding protein cytoplasmic 1)
- MCL1 (MCL1 apoptosis regulator, BCL2 family member)
- TMSB4X (thymosin beta 4 X-linked)
- EZR (ezrin)
- RTN4 (reticulon 4)
- RBM39 (RNA binding motif protein 39)
- NPEPPS (aminopeptidase puromycin sensitive)
- PRRC2C (proline rich coiled-coil 2C)
- ZFP36L1 (ZFP36 like 1 zinc finger CCCH-type)
- POTEF (POTE ankyrin domain family member F)
- VIM (vimentin)
- BLZF1 (basic leucine zipper nuclear factor 1)
- WWTR1 (WW domain containing transcription regulator 1)
- FTH1 (ferritin heavy chain 1)
- AKAP13 (A-kinase anchoring protein 13)
- TPM3 (tropomyosin 3)
- VEGFA (vascular endothelial growth factor A)
- LDHA (lactate dehydrogenase A)
- TFG (trafficking from ER to golgi regulator)
- KMT2E (lysine methyltransferase 2E (inactive))
- VMP1 (vacuole membrane protein 1)
- MT1X (metallothionein 1X)
- MSN (moesin)
- ZNF292 (zinc finger protein 292)
- FLNB (filamin B)
- CCNL1 (cyclin L1)
- HELZ (helicase with zinc finger)
- HDGF (heparin binding growth factor)
- HUWE1 (HECT, UBA and WWE domain containing E3 ubiquitin protein ligase 1)
- PPARD (peroxisome proliferator activated receptor delta)
- SLC2A1 (solute carrier family 2 member 1)
- ITGB1 (integrin subunit beta 1)
- OPTN (optineurin)
- VEZT (vezatin, adherens junctions transmembrane protein)
- FHIP1A (FHF complex subunit HOOK interacting protein 1A)
- PTPN14 (protein tyrosine phosphatase non-receptor type 14)
- ESYT2 (extended synaptotagmin 2)
- YTHDC1 (YTH N6-methyladenosine RNA binding protein C1)
- MXD1 (MAX dimerization protein 1)
- TBC1D8 (TBC1 domain family member 8)
- TOP1 (DNA topoisomerase I)
- PDZD8 (PDZ domain containing 8)
- ADAM28 (ADAM metallopeptidase domain 28)
- STRN3 (striatin 3)
- COPA (coat protein complex I subunit alpha)
- GBE1 (1,4-alpha-glucan branching enzyme 1)
- CDC27 (cell division cycle 27)
- DIAPH1 (diaphanous related formin 1)
- INSIG2 (insulin induced gene 2)
- TANC2 (tetratricopeptide repeat, ankyrin repeat and coiled-coil containing 2)
- TRIP12 (thyroid hormone receptor interactor 12)
- NFAT5 (nuclear factor of activated T cells 5)
- ARHGAP5 (Rho GTPase activating protein 5)
- ANKRD11 (ankyrin repeat domain 11)
- P4HB (prolyl 4-hydroxylase subunit beta)
- CD2AP (CD2 associated protein)
- HPCAL1 (hippocalcin like 1)
- DDIT4 (DNA damage inducible transcript 4)
- TSC22D2 (TSC22 domain family member 2)
- SRP54 (signal recognition particle 54)
- ACBD3 (acyl-CoA binding domain containing 3)
- SEC23A (SEC23 homolog A, COPII component)
- RSRC2 (arginine and serine rich coiled-coil 2)
- GAPDH (glyceraldehyde-3-phosphate dehydrogenase)
- FAM162A (family with sequence similarity 162 member A)
- YBX1 (Y-box binding protein 1)
- TFPI (tissue factor pathway inhibitor)
- FNBP1L (formin binding protein 1 like)
- CTNNB1 (catenin beta 1)
- G0S2 (G0/G1 switch 2)
- MAP4K3 (mitogen-activated protein kinase kinase kinase kinase 3)
- LRRFIP1 (LRR binding FLII interacting protein 1)
- P4HA1 (prolyl 4-hydroxylase subunit alpha 1)
- KDM2A (lysine demethylase 2A)
- RAB7A (RAB7A, member RAS oncogene family)
- AKAP9 (A-kinase anchoring protein 9)

Decreased expression (100):
HSPA5, CP, AHNAK, SAMD4A, MMP7, LAMC2, TPT1, PCDH7, ANXA2, LAMB3, PARP14, TMSB10, RNF213, RPLP1, HLA-E, PLEC, SEMA4B, RPL23, RPL35A, EIF1, ALCAM, KLF6, PDE4D, LOC112694756, TM4SF1,
KRT19, MX1, ISG15, H1-0, RSAD2, HLA-C, INPP4B, NT5C2, CD55, SLC7A11, UGDH, HLA-B, EFNA5, MAML2, STAT1, SYNRG, MUC4, IFIT3, NRG3, ARHGAP26, GNAS, APOL2, MYOF, WARS1, DIP2C,
PATJ, RPL31, KLF5, ZC3HAV1, SAMD9, DPYD, ST8SIA6, RRBP1, RASAL2, EXT1, CANX, AHNAK2, RPS24, XAF1, ZBTB20, PARD3, TRIO, IFIT2, IGF1R, DST, APP, EHBP1, LPP, CFB, IFIH1,
APOL1, HNRNPU, IFI16, EGFR, SLC4A4, LASP1, PRKCE, NCKAP5, ACTN4, CEMIP, BMPR2, SLC38A1, RUNX1, HDLBP, SP100, AK1, THSD4, NFE2L2, DYNC1H1, NABP1, DSG2, DDX60, ASPH, DDX60L, CFLAR
